Silenced gene: MCMBP
Species: Homo sapiens
Database: CM4AI KOLF21J CRISPRi Gene Perturbation Atlas, Harmonizome

Up-regulated genes (224):
ABCC11, ACKR3, ADGRF5, AKR1C2, AKR7A3, APOC2, APOL4, AQP1, ARHGDIB, ASCL3, ATP8B2, C11orf42, C1orf162, C5AR2, CACNG3, CCDC146, CCK, CCNI2, CDH10, CELA3B, CETP, CFAP206, CHADL, CIBAR2, CLCA1,
CLCNKA, COLEC10, CRYBB2, CSTA, CTDNEP1, CTSS, CTXN3, CTXND2, CYP17A1, CYP2D6, CYP4A22, DCT, DMAC1, DNAH8, DOK5, DRC1, DUOX2, DYTN, EFCAB12, EIF4A2, ELOA2, ELOF1, ELSPBP1, ENPP1, EOMES,
EPCIP, ERVW-1, FAM107A, FAM167A, FARP1, FGF10, FGF7, FGFBP2, FGR, FRMPD1, FRMPD4, GALP, GATA5, GBA3, GCNT3, GDF10, GDF6, GJB3, GJD2, GNAT2, GOLGA8H, GRXCR1, GSTA1, GUCY2F, HAL,
HGFAC, HKDC1, HMGB4, HS3ST6, HSD3B2, HTR4, HUS1B, ICAM4, IGFL3, IL20RA, IL23R, IL2RG, ITGA10, ITGB2, IZUMO1, KCNF1, KLF10, KLF4, KMT5C, LEPR, LIX1, LOC124909439, LRRC38, LRRC53, LY86,
MAGEA10, MAGEA9B, MAGI3, MARCHF6, MAST1, MIA, MIF, MISP, MKRN3, MLN, MMP12, MROH2A, MROH2B, MS4A4A, MTUS2, MUSK, MVB12A, MYH6, MYH7B, NAA11, NME7, NNMT, NPIPA8, NRN1, NSFL1C,
OC90, OPRL1, OR2AG2, OR2AJ1, OR9A4, OSTN, OVOL3, OXT, P2RX2, PADI4, PAICS, PCDHGB5, PER2, PF4V1, PLA2G3, PLEKHG7, POSTN, PRKCQ, PRR29, PRR4, PRSS16, PRSS54, PSG3, PSMD6, PTGES2,
PTK6, PTPRQ, PYCR2, RBM7, RDX, RIPOR2, RLBP1, RPA4, RPL12, RPL22L1, RPS4X, RUFY4, SCG2, SCN9A, SDC2, SGPP2, SGSM1, SH2D6, SH3GLB1, SIGLECL1, SIPA1L3, SLC35F2, SLC35F6, SLC6A18, SLFN14,
SMIM31, SMIM38, SMKR1, SPAG6, SPAM1, SPHKAP, SPINK14, STK24, SYCP1, TAS2R1, TAS2R5, TBC1D28, TBX5, TBX6, TK1, TLR8, TMEM215, TMEM45B, TMEM52B, TMPRSS11F, TMT1B, TPPP, TPTE, TRADD, TRAM2,
TRHR, TRIM50, TRPC5OS, TRPV2, TUBA3E, TUBB8, UBAP1L, UBIAD1, UNC5B, VDR, VEGFA, VIM, VSIG10L2, WDFY1, WNT8A, ZBTB42, ZNF100, ZNF556, ZNF675, ZNF705D, ZNF726, ZNF804B, ZNF878, ZNF891
